Gene list: CPC002 HA1E 24H-gp 2a-10.0
Species: Homo sapiens
Database: Enrichr library LINCS L1000 Chem Pert
Set type: genes differentially expressed after treatment with a drug or compound
Resource: https://clue.io/

Up-regulated or higher (118):
CDC14B, MOCS2, FERMT2, PRKX, STK39, IL16, GMNN, CCND2, RBKS, CWH43, ELOVL6, NPEPL1, HNRNPDL, TAFAZZIN, DNMT1, CTSE, ITGB1BP1, MSX1, GPD2, WSB1, HACL2, ZNRF4, DTNB, FSD1, KHDRBS1,
TGM2, REEP4, IGHMBP2, SFRP1, ZP2, PTMA, PLEKHH3, CUL9, NTRK2, ZNF493, PPP1R26, CRYGC, DTNA, HLA-DRA, ATP1B1, NFKBIB, DNTTIP2, TIMP3, KCND3, PAH, HS3ST3A1, KDM4A, TCEAL4, TADA3, PCBD1,
HUNK, MPZL1, IRF1, WASHC3, YME1L1, TAF6, SERPINB13, ITPK1, MTA2, SNX11, EIF4B, TANK, ADRA1A, PPP3R1, IFT122, CYP2E1, CXCR5, HSPG2, TAF1A, VAMP4, NPRL3, PATJ, TGM1, PRPF4, HAVCR1,
CTNNAL1, AKR7A3, HUS1, TJAP1, TBC1D1, PSG3, RAD50, ZNHIT2, ZNHIT3, PLPBP, PRX, PPP1R14B, ZNF329, SPICE1, DNM1L, IFNAR1, PRKCH, TGFBR2, ZBTB24, RPA1, B3GNT1, IPO9, PRR14, RPAIN, APMAP,
ZNF787, BHMT2, YRDC, RREB1, FUBP1, IREB2, ZNF783, IDUA, P2RY13, LOC440434, UBR7, NPAS2, CXCR4, TAPBPL, MARS1, PLA2G2E, AAK1, ZNHIT6

Down-regulated or lower (71):
- CCNF (cyclin F)
- BEX4 (brain expressed X-linked 4)
- EHD1 (EH domain containing 1)
- PDIA6 (protein disulfide isomerase family A member 6)
- B9D2 (B9 domain containing 2)
- NMT1 (N-myristoyltransferase 1)
- ANO10 (anoctamin 10)
- PGRMC1 (progesterone receptor membrane component 1)
- GULP1 (GULP PTB domain containing engulfment adaptor 1)
- DSCR4 (Down syndrome critical region 4)
- CPS1-IT1 (CPS1 intronic transcript 1)
- DNAJC9 (DnaJ heat shock protein family (Hsp40) member C9)
- COL6A1 (collagen type VI alpha 1 chain)
- ADCY3 (adenylate cyclase 3)
- CSTF1 (cleavage stimulation factor subunit 1)
- AURKA (aurora kinase A)
- ASAP3 (ArfGAP with SH3 domain, ankyrin repeat and PH domain 3)
- REX1BD (required for excision 1-B domain containing)
- CLDN7 (claudin 7)
- HFE (homeostatic iron regulator)
- FN1 (fibronectin 1)
- ESRRA (estrogen related receptor alpha)
- FSTL3 (follistatin like 3)
- DR1 (down-regulator of transcription 1)
- CALCB (calcitonin related polypeptide beta)
- ZNF83 (zinc finger protein 83)
- CYSLTR2 (cysteinyl leukotriene receptor 2)
- DEPDC5 (DEP domain containing 5, GATOR1 subcomplex subunit)
- PUM2 (pumilio RNA binding family member 2)
- UFM1 (ubiquitin fold modifier 1)
- KDELR2 (KDEL endoplasmic reticulum protein retention receptor 2)
- ARL4C (ARF like GTPase 4C)
- BABAM2 (BRISC and BRCA1 A complex member 2)
- ARPC4 (actin related protein 2/3 complex subunit 4)
- NTRK2 (neurotrophic receptor tyrosine kinase 2)
- DNAL4 (dynein axonemal light chain 4)
- PPP1R17 (protein phosphatase 1 regulatory subunit 17)
- CD164 (CD164 molecule)
- NEUROG3 (neurogenin 3)
- CCL5 (C-C motif chemokine ligand 5)
- CEP135 (centrosomal protein 135)
- ARHGAP4 (Rho GTPase activating protein 4)
- ADCY2 (adenylate cyclase 2)
- RALGDS (ral guanine nucleotide dissociation stimulator)
- CHRNB1 (cholinergic receptor nicotinic beta 1 subunit)
- FZD1 (frizzled class receptor 1)
- ARL2BP (ARF like GTPase 2 binding protein)
- CPS1 (carbamoyl-phosphate synthase 1)
- IGFBP2 (insulin like growth factor binding protein 2)
- CROCC (ciliary rootlet coiled-coil, rootletin)
- FGA (fibrinogen alpha chain)
- RTN2 (reticulon 2)
- CD6 (CD6 molecule)
- CCDC33 (coiled-coil domain containing 33)
- CACNB1 (calcium voltage-gated channel auxiliary subunit beta 1)
- CSNK2A1 (casein kinase 2 alpha 1)
- BCLAF1 (BCL2 associated transcription factor 1)
- CEP57 (centrosomal protein 57)
- ARHGAP35 (Rho GTPase activating protein 35)
- BMP15 (bone morphogenetic protein 15)
- CSPG4 (chondroitin sulfate proteoglycan 4)
- GABRA4 (gamma-aminobutyric acid type A receptor subunit alpha4)
- CYP2A7 (cytochrome P450 family 2 subfamily A member 7)
- ATP4B (ATPase H+/K+ transporting subunit beta)
- ZNF821 (zinc finger protein 821)
- EHMT1 (euchromatic histone lysine methyltransferase 1)
- AGAP2 (ArfGAP with GTPase domain, ankyrin repeat and PH domain 2)
- AKR1C1 (aldo-keto reductase family 1 member C1)
- ASS1 (argininosuccinate synthase 1)
- NOS3 (nitric oxide synthase 3)
- CREBBP (CREB binding lysine acetyltransferase)
